Organism: Homo sapiens
Source: CM4AI KOLF21J CRISPRi Gene Perturbation Atlas, Harmonizome

Up-regulated genes (260):
SLC2A7 IL1B KCNG4 NTN5 KLK11 DRC1 NPIPB9 NFE2L1 PCDHAC1 SCRT2 GNAT2 CTDSP2 MYADML2 SPAG8 TBX15 SND1 SNRNP40 MEIS1 GJA5 CAMK2A RGCC H2AC21 ZFP36 IWS1 PCDHGA5
CCDC102B KLHL36 SLITRK1 F2RL2 BTLA CPTP NPIPA6 MRPL53 H2BC26 SELENOW SIX3 PLEKHA7 NYAP1 PCDHGB3 GPR35 WFDC8 RENBP BMP3 PREP SPTY2D1 P2RY2 MXI1 SFTPD KLHDC2 IGSF22
CRYBA1 MAMLD1 ATAT1 PSKH2 FLRT3 CNTFR SERF1A PDE6D TTC8 CDKN2B SLC6A4 CXCL1 MRS2 AMN DEFB134 MCU SLC7A1 WASF1 HRC GOLGA8N ESYT3 PABPC1L2B GJC2 UPK3BL2 RAMACL
TMEM25 FABP1 CLDN9 MC5R ZNF510 LRMDA ITGAX ISL2 NUDCD2 SGCA IL21R FHOD3 ENTPD8 TUBA8 ABHD1 ICAM5 DCAF12L2 PRCD TNNI1 XKR3 H1-2 GSTT2B ACKR3 EXOC3L4 ZNF471
SIAH3 LPO SACK1A XPA NBPF14 SNRPA1 MOB3A ZEB2 INSYN1 JAG2 SQOR B4GALNT2 CLEC2A PRICKLE4 PGBDF TECRL DNAAF8 TCIM SPEF2 APOBEC1 ADAMTSL5 SPSB1 ZAN PRAP1 FBXO40
CCDC83 GRM2 SPON2 KLRF2 ADCY8 AGAP2 PLAAT4 ALG9 FOSB EEIG1 MUSTN1 PSMD9 TAL1 ECM1 ASPA SLC7A9 GALR3 OR9A4 SPINK9 FBXO8 CIITA ESRRA PRG4 LBX2 DRD2
BCAS1 SLC39A4 ABCC9 TMPRSS12 CFAP418 SCML2 NDUFB8 USP11 PCDHAC2 AQP6 TC2N NACC1 RBM20 SLC22A11 HLX ZGLP1 SPAM1 ADAM8 UGT1A1 SP140 FAM180B HTR1D ERVV-1 FAM156A NIPAL4
ABTB1 ZNRF1 ULBP2 HMGB4 SIX2 DQX1 GPR107 GOLGA5 SH3TC2 CCL27 SMPD3 USH1C FBP2 TFPI NDUFAB1 ADGRF5 QRFP PUF60 APLNR CLEC4G ARHGAP31 IRX1 MAP1LC3C SLC26A11 BLMH
SPMIP11 VWC2 NOTUM NFE2 PRAM1 HTR3E DYNLRB2 RAP1B TNFRSF18 SBSN PRSS36 SMAD7 GMPS ESRRB TGM3 F2RL3 OAZ3 BLVRB TMEM229B PRMT2IP LCN10 SMIM36 GALNT5 PIH1D2 VWA3A
ZAR1L H1-6 ZMYND10 HPGDS MYO1G PADI6 GNRHR PTCH2 OTOF NFAM1 IGFL4 BIVM ABHD17C LOC124904411 HEATR9 CDH7 PYGB SLPI CAPN9 NOBOX CST5 IGIP AWAT1 NHLRC1 NR1I3
CARD6 CCR4 SLC7A4 GLRB PON1 LPAR5 DUS3L SDK1 MYD88 TEKT3

Silenced gene: AZIN1
